Organism: Mus musculus
Source: Enrichr library HDSigDB Mouse 2021
Set type: gene signatures collected for Huntington's disease research
Resource: https://www.hdinhd.org/

Genes (949):
Abca1, Abca9, Abcb4, Abcc3, Abcc4, Abcd1, Abhd15, Abi3, Abl2, Abracl, Actb, Actr2, Adam17, Adam28, Adap2, Adcy7, Adora3, Adrb2, Aff1, Aftph, Aif1, Aim2, Akap13, Akna, Akr1a1,
Akr1b7, Aldh3b1, Alox5, Alox5ap, Amz1, Ang6, Angptl7, Ankrd22, Ankrd44, Anxa3, Aoah, Ap1b1, Apbb1ip, Apobec1, Apoc1, Arap1, Arap3, Arhgap22, Arhgap25, Arhgap27, Arhgap30, Arhgap4, Arhgap9, Arhgdib, Arhgef6,
Arid3a, Arid3b, Arl11, Arl4c, Arpc1b, Arpc2, Arrb2, Arsb, Asb10, Asb2, Atf3, Atp13a3, Atp1b3, Atp6v1b2, Atp8b4, B2m, B4galt1, Bach1, Bag3, Bank1, Basp1, Batf3, Baz1a, Bcl2l11, Bco2,
Bhlhe41, Bid, Bin1, Bin2, Bin3, Birc3, Blnk, Bmf, Bmp2k, Bmyc, Bst2, Btbd19, Btg1, Btg2, Btk, C1qa, C1qb, C1qc, C1rl, C3, C3ar1, C5ar1, C5ar2, Cables1, Calhm6,
Camk1, Camk1d, Cap1, Capg, Capn3, Capzb, Card6, Card9, Casp1, Casp4, Casp8, Cass4, Cbl, Ccdc86, Ccdc88b, Ccl2, Ccl22, Ccl24, Ccl3, Ccl4, Ccl7, Ccr1, Ccr2, Ccr6, Ccr7,
Ccrl2, Cd14, Cd163, Cd164, Cd180, Cd274, Cd276, Cd300a, Cd300c, Cd300lb, Cd300ld4, Cd300lf, Cd36, Cd37, Cd4, Cd48, Cd52, Cd53, Cd68, Cd69, Cd74, Cd79b, Cd80, Cd83, Cd84,
Cd86, Cdh23, Cdk6, Cdkn1a, Cds1, Cebpa, Cebpb, Cerk, Cfap74, Cfhr4, Cflar, Cgas, Ch25h, Chd7, Chst14, Chsy1, Cited2, Clec5a, Clec7a, Clic1, Clint1, Cln8, Clta, Cmklr1, Cmtm3,
Cmtm6, Cmtm7, Cndp2, Cnpy3, Col15a1, Col27a1, Coro1a, Cotl1, Creb3, Creg1, Crlf3, Cryba4, Crybb1, Csf1, Csf1r, Csf2rb2, Csf3r, Csk, Cst3, Ctsa, Ctsb, Ctsc, Ctsd, Ctsh, Ctss,
Ctsz, Cttnbp2nl, Cx3cr1, Cxcl10, Cxcl16, Cxcl3, Cxcr4, Cyb561a3, Cyba, Cybb, Cybc1, Cyfip1, Cysltr1, Cyth4, Cytip, Dab2, Daglb, Dapp1, Dclre1c, Ddx21, Ddx39a, Dennd1c, Depdc7, Dgkd, Dhrs3,
Dhrs9, Dock10, Dock11, Dock2, Dock8, Dok1, Dok3, Dqx1, Dse, Dtx3l, Dusp1, Dusp2, Dusp4, Dusp5, Dusp6, Ebi3, Ecscr, Edem1, Edn1, Efhd2, Egr1, Egr2, Egr3, Ehbp1l1, Ehd4,
Elf1, Elf4, Elk3, Elmo1, Emb, Emp3, Engase, Eno3, Enpp1, Entpd1, Epsti1, Ermap, Etf1, Ets2, Etv3, Evi2, Evi2a, Evl, F11r, F13a1, Fam110a, Fam167b, Fam72a, Fblim1, Fcer1g,
Fcgr2b, Fcgrt, Fcrl1, Fermt3, Fes, Fez2, Fgd2, Fgd3, Fgd4, Fgl2, Fgr, Fhl3, Fhod1, Filip1l, Fkbp5, Fli1, Fmn1, Fmnl1, Fmnl3, Fndc7, Fnip2, Folr2, Fpr1, Frmd4a, Frmd4b,
Frrs1, Fscn1, Galnt10, Galnt12, Gas6, Gatm, Gbp2b, Gch1, Gcnt1, Gdf15, Gem, Gimap6, Gimap7, Git2, Glipr1, Gmfg, Gmip, Gna13, Gna15, Gngt2, Gns, Golm1, Gp9, Gpnmb, Gpr132,
Gpr157, Gpr160, Gpr183, Gpr34, Gpr65, Gpr84, Gpsm3, Gpx1, Gramd1a, Grap, Grb2, Grn, Gsdmd, Havcr2, Hcar2, Hck, Hcls1, Hcst, Herpud1, Hexa, Hexb, Hfe, Hhex, Hif1a, Hivep3,
Hk2, Hk3, Hlx, Hmox1, Hpgd, Hpgds, Hps3, Hs6st1, Hspa1a, Hspa1b, Hspb3, Hvcn1, Icam1, Id2, Ier2, Ier3, Ier5, Ifi30, Ifitm10, Ifngr1, Ifngr2, Ifrd1, Ighm, Igsf6, Ikzf1,
Il10ra, Il10rb, Il13ra1, Il16, Il17ra, Il1a, Il1b, Il1rl2, Il1rn, Il21r, Il7r, Inhba, Inpp5d, Ipcef1, Irak2, Irak3, Irak4, Irf1, Irf2bp2, Irf4, Irf5, Irf8, Itga5, Itga9, Itgal,
Itgam, Itgax, Itgb2l, Itgb3, Itgb5, Itm2b, Itpr2, Itpripl1, Itpripl2, Ivns1abp, Jak1, Jak3, Jdp2, Jmjd1c, Junb, Kcnd1, Kcnk13, Kcnk6, Kctd12, Kdm6b, Khk, Kif21b, Klf10, Klf2, Klf6,
Klhl6, Klk8, Lacc1, Lag3, Lair1, Laptm5, Lat2, Lcp1, Lcp2, Lgals9, Lgmn, Lhfpl2, Limd2, Lims1, Lipa, Litaf, Lmo2, Lonrf3, Lpar5, Lpar6, Lpcat2, Lpin2, Lpl, Lpxn, Lrmda,
Lrp1, Lrrc25, Lrrc3, Lrrc75a, Lrrk1, Lsp1, Lst1, Ltc4s, Ly6e, Ly86, Ly96, Lyl1, Lyn, Lyve1, M1ap, Maf, Mafb, Maff, Mafk, Malt1, Maml3, Man1c1, Man2b1, Map2k3, Map3k14,
Map3k8, Mapkapk2, Marchf1, Marcks, Mast3, Matk, Mbnl1, Mcl1, Med12l, Mef2a, Mef2c, Mertk, Mfng, Mfsd1, Mfsd12, Mgat1, Mgat4a, Mgl2, Mical1, Mideas, Milr1, Mitf, Mknk1, Mlph, Mlxip,
Mlxipl, Mob1a, Mob3a, Mob3c, Mpp1, Mr1, Mrc1, Mrtfa, Ms4a14, Ms4a4a, Ms4a7, Msn, Msr1, Mthfd2, Mtr, Mvp, Mybpc3, Myd88, Myh9, Mylip, Mymk, Myo18b, Myo1c, Myo1f, Myo1g,
Myo7a, Myo9b, Nab2, Nabp1, Naglu, Nagpa, Nav3, Ncf1, Ncf2, Ncf4, Nckap1l, Ncoa3, Ndst2, Neat1, Nek6, Neurl3, Nfam1, Nfatc1, Nfatc2, Nfe2l2, Nfkb1, Nfkb2, Nfkbia, Nfkbid, Nfkbie,
Nfkbiz, Ninj1, Nkx3-1, Nlrp3, Nod2, Npc2, Npl, Nrip1, Nrros, Ntpcr, Nuak1, Nuak2, Numb, Ogfrl1, Olfml2b, Olfml3, Olr1, Orai2, Osbpl11, Osgin1, Osm, Otud1, Otulinl, P2rx1, P2rx4,
P2rx7, P2ry12, P2ry13, P2ry6, P3h2, P4ha1, Pabpc1, Pacsin2, Padi2, Pag1, Pald1, Parp14, Parvg, Pde3b, Pdgfb, Pdlim4, Pecam1, Per1, Pf4, Pfkfb3, Pfn1, Pfpl, Phc2, Phyhd1, Picalm,
Pik3ap1, Pik3cd, Pik3cg, Pik3r1, Pik3r5, Pik3r6, Pilrb2, Pim1, Pla2g15, Pla2g4a, Plagl2, Plau, Plaur, Plcb2, Plcg2, Plcl2, Pld1, Pld4, Plek, Plekho1, Plekho2, Plin2, Plk3, Plxdc2, Plxnb2,
Pmaip1, Pmepa1, Pnp, Pnpla7, Pnpo, Pon3, Pou2f2, Ppard, Ppcdc, Ppp1r15a, Ppp1r18, Ppp1r3b, Ppp4c, Pprc1, Pptc7, Prcp, Prdm1, Prex1, Prkab1, Prkcd, Prkch, Pros1, Prrg4, Psap, Psd4,
Psmb8, Psmb9, Ptafr, Ptbp1, Ptbp3, Ptger4, Ptgs1, Ptgs2, Ptk2b, Ptpn1, Ptpn18, Ptpn6, Ptprc, Ptpre, Ptprj, Ptpro, Pycard, Rab20, Rab27a, Rab29, Rab32, Rab3il1, Rab43, Rac2, Rapsn,
Rasa4, Rasal3, Rasgef1b, Rasgrp3, Rassf2, Rassf4, Rassf5, Rbm47, Rcan1, Rcbtb2, Rcc2, Rcor1, Rcsd1, Rel, Relb, Renbp, Rgl1, Rgs1, Rgs10, Rgs19, Rgs2, Rhbdf2, Rhob, Rhog, Rhoh,
Rhoq, Rilpl2, Rin2, Rin3, Ripk2, Ripk3, Rnase4, Rnase6, Rnasel, Rnf114, Rnf135, Rnf144b, Rnf145, Rnf149, Rnf19b, Rpl10-ps3, Rpl18a, Rplp1rt, Rps11, Rps16, Rps19, Rps2, Rps27, Rps6ka1, Rptor,
Rrad, Rreb1, Rtn4rl1, Runx1, Sall1, Sall3, Samhd1, Samsn1, Sash3, Sat1, Scamp2, Scimp, Scin, Scpep1, Sdcbp, Selenop, Selplg, Sema4d, Serinc3, Serpine1, Serpinf1, Sfmbt1, Sft2d2, Sfxn2, Sgk1,
Sgpl1, Sh2b3, Sh3bp2, Sh3tc1, Siglecl2, Sipa1, Sipa1l2, Sirpa, Skap2, Ski, Skil, Sla, Slamf6, Slamf8, Slamf9, Slc11a1, Slc15a3, Slc15a4, Slc16a3, Slc16a6, Slc17a9, Slc25a37, Slc25a45, Slc29a3, Slc2a5,
Slc2a9, Slc37a2, Slc38a10, Slc38a12, Slc38a7, Slc40a1, Slc7a7, Slc7a8, Slc9a9, Slco2b1, Slco4a1, Smad3, Smap2, Smpdl3b, Smurf1, Snx20, Snx29, Snx5, Soat1, Socs3, Socs6, Sp100, Sp110, Spata13, Sphk1,
Spi1, Spp1, Sptlc2, Sptlc3, Sqor, Srgn, Ssh2, St3gal6, St6gal1, St6galnac4, Stab1, Stambpl1, Stard8, Stat6, Sting1, Stk10, Stk17b, Stk24, Stk4, Stk40, Stx11, Stxbp2, Suclg2, Sun2, Susd1,
Susd3, Susd6, Swap70, Syk, Syndig1, Syngr2, Tagap, Tal1, Tapbp, Tasl, Tbc1d10a, Tbc1d22a, Tbc1d4, Tbc1d9, Tbxas1, Tcirg1, Tcof1, Tec, Tent5a, Tent5c, Tep1, Tesl2, Tfec, Tfpi, Tgfb1,
Tgfbi, Tgfbr1, Tgfbr2, Tgif1, Tgm2, Themis2, Tifa, Tifab, Tln1, Tln2, Tlnrd1, Tlr1, Tlr2, Tlr3, Tlr4, Tlr5, Tlr6, Tlr7, Tlr9, Tm6sf1, Tmc8, Tmcc3, Tmem106a, Tmem119, Tmem156,
Tmem176b, Tmem273, Tmem37, Tmem52b, Tmem63a, Tmem71, Tmem86a, Tnf, Tnfaip2, Tnfaip3, Tnfaip8, Tnfaip8l2, Tnfrsf11a, Tnfrsf12a, Tnfrsf13b, Tnfrsf13c, Tnfrsf17, Tnfrsf1a, Tnfrsf1b, Tnfrsf21, Tnfsf14, Tnfsf18, Tnfsf8, Tor4a, Tpm3,
Traf3ip3, Traf5, Trem1, Trem2, Trib1, Trim12a, Trim38, Trim47, Trim6, Trpm2, Trpm4, Trpv2, Tspan14, Tspan4, Tspo, Ttf2, Ttr, Tuba1c, Tubb6, Tut7, Txnip, Tyrobp, Uba7, Ubac2, Ubash3b,
Ucp2, Ugcg, Unc13d, Unc93b1, Usp35, Vamp8, Vasp, Vav1, Vrk2, Vsig4, Was, Wasf2, Wdfy4, Wipf1, Xirp1, Ythdf2, Zc3h12a, Zc3hav1, Zfhx3, Zfp36, Zfp36l1, Zfp36l2, Znfx1, Znrf2

Set: Top Microglia-Enriched Genes In Humans And Mice PMID29892006
Study: PMID:29892006
